Loperamide (hydrochloride)_AN3 CA
Homo sapiens, Harmonizome dataset Tahoe Therapeutics Tahoe 100M Perturbation Atlas

Loperamide (hydrochloride) perturbation in AN3 CA cell line (Tahoe Therapeutics)

Set type: drug perturbation
Association: gene-drug perturbation associations by differential expression of gene following drug perturbation
Measurement: gene expression by RNA-seq

Increased expression (100):
- CADM2 (cell adhesion molecule 2)
- HSP90AB1 (heat shock protein 90 alpha family class B member 1)
- HSP90AA1 (heat shock protein 90 alpha family class A member 1)
- B3GALT1 (beta-1,3-galactosyltransferase 1)
- PTMA (prothymosin alpha)
- MGP (matrix Gla protein)
- CANX (calnexin)
- VIM (vimentin)
- PRKG1 (protein kinase cGMP-dependent 1)
- HMGA2 (high mobility group AT-hook 2)
- BNIP3 (BCL2 interacting protein 3)
- NPM1 (nucleophosmin 1)
- ARIH1 (ariadne RBR E3 ubiquitin protein ligase 1)
- ENO1 (enolase 1)
- TTC3 (tetratricopeptide repeat domain 3)
- RPS8 (ribosomal protein S8)
- ADIPOR2 (adiponectin receptor 2)
- HSP90B1 (heat shock protein 90 beta family member 1)
- AFF4 (ALF transcription elongation factor 4)
- GOLGA4 (golgin A4)
- CDK6 (cyclin dependent kinase 6)
- PABPC1 (poly(A) binding protein cytoplasmic 1)
- ANKHD1 (ankyrin repeat and KH domain containing 1)
- SRRM2 (serine/arginine repetitive matrix 2)
- ASPH (aspartate beta-hydroxylase)
- CSDE1 (cold shock domain containing E1)
- DNAJC5 (DnaJ heat shock protein family (Hsp40) member C5)
- RPL37A (ribosomal protein L37a)
- ZCCHC7 (zinc finger CCHC-type containing 7)
- DSCAM (DS cell adhesion molecule)
- FMNL2 (formin like 2)
- IMMP2L (inner mitochondrial membrane peptidase subunit 2)
- LRRFIP1 (LRR binding FLII interacting protein 1)
- TRIM9 (tripartite motif containing 9)
- FTL (ferritin light chain)
- KIF5B (kinesin family member 5B)
- CALD1 (caldesmon 1)
- APLP2 (amyloid beta precursor like protein 2)
- PKM (pyruvate kinase M1/2)
- SPTBN1 (spectrin beta, non-erythrocytic 1)
- SEPTIN11 (septin 11)
- BIRC6 (baculoviral IAP repeat containing 6)
- RPL10A (ribosomal protein L10a)
- RPL31 (ribosomal protein L31)
- PLOD2 (procollagen-lysine,2-oxoglutarate 5-dioxygenase 2)
- EIF3A (eukaryotic translation initiation factor 3 subunit A)
- MYOF (myoferlin)
- RPS13 (ribosomal protein S13)
- ATXN2 (ataxin 2)
- KAZN (kazrin, periplakin interacting protein)
- SNX14 (sorting nexin 14)
- SMARCA4 (SWI/SNF related BAF chromatin remodeling complex subunit ATPase 4)
- AKAP12 (A-kinase anchoring protein 12)
- ANKRD12 (ankyrin repeat domain 12)
- RABGEF1 (RAB guanine nucleotide exchange factor 1)
- CRIM1 (cysteine rich transmembrane BMP regulator 1)
- ASAP1 (ArfGAP with SH3 domain, ankyrin repeat and PH domain 1)
- SCFD2 (sec1 family domain containing 2)
- HNRNPR (heterogeneous nuclear ribonucleoprotein R)
- KDM2A (lysine demethylase 2A)
- SPPL3 (signal peptide peptidase like 3)
- VPS13B (vacuolar protein sorting 13 homolog B)
- LOXL2 (lysyl oxidase like 2)
- RPLP1 (ribosomal protein lateral stalk subunit P1)
- NDRG1 (N-myc downstream regulated 1)
- BNIP3L (BCL2 interacting protein 3 like)
- SET (SET nuclear proto-oncogene)
- G3BP2 (G3BP stress granule assembly factor 2)
- CALU (calumenin)
- ERC2 (ELKS/RAB6-interacting/CAST family member 2)
- SIK3 (SIK family kinase 3)
- NT5C2 (5'-nucleotidase, cytosolic II)
- COL5A2 (collagen type V alpha 2 chain)
- COPA (coat protein complex I subunit alpha)
- CBFA2T2 (CBFA2/RUNX1 partner transcriptional co-repressor 2)
- EPRS1 (glutamyl-prolyl-tRNA synthetase 1)
- HSPA5 (heat shock protein family A (Hsp70) member 5)
- PTGES3 (prostaglandin E synthase 3)
- HSPD1 (heat shock protein family D (Hsp60) member 1)
- USP15 (ubiquitin specific peptidase 15)
- TMF1 (TATA element modulatory factor 1)
- UBE2B (ubiquitin conjugating enzyme E2 B)
- IPO7 (importin 7)
- FBXO11 (F-box protein 11)
- PLS3 (plastin 3)
- CTBP2 (C-terminal binding protein 2)
- TSC22D1 (TSC22 domain family member 1)
- SH3RF1 (SH3 domain containing ring finger 1)
- SMARCC1 (SWI/SNF related BAF chromatin remodeling complex subunit C1)
- RTN4 (reticulon 4)
- RPS23 (ribosomal protein S23)
- WDR26 (WD repeat domain 26)
- RPS3 (ribosomal protein S3)
- MTHFD1L (methylenetetrahydrofolate dehydrogenase (NADP+ dependent) 1 like)
- TPI1 (triosephosphate isomerase 1)
- RPS25 (ribosomal protein S25)
- WDR43 (WD repeat domain 43)
- HS2ST1 (heparan sulfate 2-O-sulfotransferase 1)
- SERTAD2 (SERTA domain containing 2)
- TMSB10 (thymosin beta 10)

Decreased expression (100):
- PDE4D (phosphodiesterase 4D)
- MEST (mesoderm specific transcript)
- TSHZ2 (teashirt zinc finger homeobox 2)
- GSE1 (Gse1 coiled-coil protein)
- THSD4 (thrombospondin type 1 domain containing 4)
- HNRNPA2B1 (heterogeneous nuclear ribonucleoprotein A2/B1)
- PRELID2 (PRELI domain containing 2)
- ITGAV (integrin subunit alpha V)
- CENPF (centromere protein F)
- DIAPH3 (diaphanous related formin 3)
- FGFR2 (fibroblast growth factor receptor 2)
- FBXL7 (F-box and leucine rich repeat protein 7)
- ARID1B (AT-rich interaction domain 1B)
- MKI67 (marker of proliferation Ki-67)
- NFIA (nuclear factor I A)
- TOP2B (DNA topoisomerase II beta)
- BCOR (BCL6 corepressor)
- HOXA3 (homeobox A3)
- TUBB (tubulin beta class I)
- ATG10 (autophagy related 10)
- RAD51B (RAD51 paralog B)
- TTC28 (tetratricopeptide repeat domain 28)
- AP3B1 (adaptor related protein complex 3 subunit beta 1)
- RAD21 (RAD21 cohesin complex component)
- DHX9 (DExH-box helicase 9)
- PDE10A (phosphodiesterase 10A)
- ANKRD11 (ankyrin repeat domain 11)
- DLG1 (discs large MAGUK scaffold protein 1)
- TENT4A (terminal nucleotidyltransferase 4A)
- MAP2K4 (mitogen-activated protein kinase kinase 4)
- ARHGAP21 (Rho GTPase activating protein 21)
- USP9X (ubiquitin specific peptidase 9 X-linked)
- WWOX (WW domain containing oxidoreductase)
- FNIP1 (folliculin interacting protein 1)
- HELLS (helicase, lymphoid specific)
- FAF1 (Fas associated factor 1)
- ATXN10 (ataxin 10)
- NCAPG (non-SMC condensin I complex subunit G)
- AOPEP (aminopeptidase O (putative))
- NCOR1 (nuclear receptor corepressor 1)
- TCF12 (transcription factor 12)
- EXOC4 (exocyst complex component 4)
- SEMA6A (semaphorin 6A)
- TAB2 (TGF-beta activated kinase 1 (MAP3K7) binding protein 2)
- KANK1 (KN motif and ankyrin repeat domains 1)
- ARB2A (ARB2 cotranscriptional regulator A)
- ZNF516 (zinc finger protein 516)
- MARCHF6 (membrane associated ring-CH-type finger 6)
- PIK3R1 (phosphoinositide-3-kinase regulatory subunit 1)
- TTK (TTK protein kinase)
- USP22 (ubiquitin specific peptidase 22)
- SMC3 (structural maintenance of chromosomes 3)
- ZNF292 (zinc finger protein 292)
- BCAS3 (BCAS3 microtubule associated cell migration factor)
- PPP2CA (protein phosphatase 2 catalytic subunit alpha)
- PHF21A (PHD finger protein 21A)
- ZNF736 (zinc finger protein 736)
- DOCK3 (dedicator of cytokinesis 3)
- BCKDHB (branched chain keto acid dehydrogenase E1 subunit beta)
- EYA1 (EYA transcriptional coactivator and phosphatase 1)
- KIF18B (kinesin family member 18B)
- MIS18BP1 (MIS18 binding protein 1)
- HIF1A (hypoxia inducible factor 1 subunit alpha)
- PDGFC (platelet derived growth factor C)
- ASPM (assembly factor for spindle microtubules)
- KIF11 (kinesin family member 11)
- FTH1 (ferritin heavy chain 1)
- KANTR (KANTR integral membrane protein)
- FUT8 (fucosyltransferase 8)
- HP1BP3 (heterochromatin protein 1 binding protein 3)
- OGA (O-GlcNAcase)
- RNF216 (ring finger protein 216)
- SGCE (sarcoglycan epsilon)
- CEP192 (centrosomal protein 192)
- TAPBP (TAP binding protein)
- NFIB (nuclear factor I B)
- CHD6 (chromodomain helicase DNA binding protein 6)
- ELOVL5 (ELOVL fatty acid elongase 5)
- ACSL4 (acyl-CoA synthetase long chain family member 4)
- DOCK7 (dedicator of cytokinesis 7)
- ZC3H13 (zinc finger CCCH-type containing 13)
- KIF18A (kinesin family member 18A)
- SF1 (splicing factor 1)
- ARL6IP1 (ARL6 interacting reticulophagy regulator 1)
- OLA1 (Obg like ATPase 1)
- SMG6 (SMG6 nonsense mediated mRNA decay factor)
- CPLANE1 (ciliogenesis and planar polarity effector complex subunit 1)
- UBE2D2 (ubiquitin conjugating enzyme E2 D2)
- TRA2B (transformer 2 beta homolog)
- SQSTM1 (sequestosome 1)
- NFKB1 (nuclear factor kappa B subunit 1)
- PTBP2 (polypyrimidine tract binding protein 2)
- PDE4B (phosphodiesterase 4B)
- ANKS1B (ankyrin repeat and sterile alpha motif domain containing 1B)
- AASS (aminoadipate-semialdehyde synthase)
- COA1 (cytochrome c oxidase assembly factor 1)
- DNAJC1 (DnaJ heat shock protein family (Hsp40) member C1)
- KPNA2 (karyopherin subunit alpha 2)
- DDX50 (DExD-box helicase 50)
- ECT2 (epithelial cell transforming 2)
